Organism: Homo sapiens
Source: Harmonizome dataset CMAP Signatures of Differentially Expressed Genes for Small Molecules
Set type: small molecule perturbation
Association: gene-small molecule associations by differential expression of gene following small molecule perturbation
Measurement: gene expression by microarray

Increased expression (99):
ACAD10 AKAP10 ANP32A ATP6V0E1 AXIN1 BAZ1B BRAP CDKN1C CDON CLDN15 CPNE7 CTNND2 CYP7B1 DDX6 DESI2 DHX34 DRC8 EFNA5 ETV1 FAT4 GGA2 GRK2 GRK6 GUCY1A1 GUCY1B1
H1-3 H2AX HES2 HIGD2A HIRA HOXA4 IFT74 IGSF3 IL1RAP INPP5B ITGA10 ITGB2 ITGB4 KMT2A KRT34 LAT2 LMNB1 LSS MAGOH2P MAP3K20 MAPK12 MFGE8 MMP14 MTHFR MXD4
NCKIPSD NF2 NKX3-2 NPIPB15 NPM3 NUP62CL OASL OTULINL PDLIM2 PDLIM7 PEX5 PIP5K1A PLEKHM1 PSMD9 RAB2A RAD23B RANBP3 RNF122 RUNX1 SAFB2 SEMA4C SIAH1 SLC25A16 SMG7 SNHG3
SPPL2B STXBP6 SUN1 TBC1D22A TINAGL1 TMF1 TNFSF13 TPP1 TRAPPC14 TSSK2 TTC12 TTC38 UGT8 USP20 VPS53 VWA8 ZFHX3 ZFTRAF1 ZFYVE9 ZMYM5 ZNF222 ZNF43 ZNF589 ZNF79

Decreased expression (100):
- METTL2B (methyltransferase 2B, tRNA N3-cytidine)
- VPS11 (VPS11 core subunit of CORVET and HOPS complexes)
- ASTE1 (asteroid structure-specific endonuclease 1)
- ZBTB5 (zinc finger and BTB domain containing 5)
- GPATCH1 (G-patch domain containing 1)
- CHST10 (carbohydrate sulfotransferase 10)
- CDC37L1 (cell division cycle 37 like 1, HSP90 cochaperone)
- TGS1 (trimethylguanosine synthase 1)
- TTC4 (tetratricopeptide repeat domain 4)
- KLC2 (kinesin light chain 2)
- RAB11FIP1 (RAB11 family interacting protein 1)
- PTPN14 (protein tyrosine phosphatase non-receptor type 14)
- SETD1B (SET domain containing 1B, histone lysine methyltransferase)
- SDF2 (stromal cell derived factor 2)
- NT5C (5', 3'-nucleotidase, cytosolic)
- GLCE (glucuronic acid epimerase)
- TMEM242 (transmembrane protein 242)
- ZHX2 (zinc fingers and homeoboxes 2)
- MAP3K3 (mitogen-activated protein kinase kinase kinase 3)
- THBS3 (thrombospondin 3)
- CALCOCO1 (calcium binding and coiled-coil domain 1)
- ZNF84 (zinc finger protein 84)
- RFWD3 (ring finger and WD repeat domain 3)
- C1orf159 (chromosome 1 open reading frame 159)
- TEAD3 (TEA domain transcription factor 3)
- ATAD2B (ATPase family AAA domain containing 2B)
- IFT22 (intraflagellar transport 22)
- TRAF6 (TNF receptor associated factor 6)
- TRMT13 (tRNA methyltransferase 13)
- UNC13B (unc-13 homolog B)
- PACSIN3 (protein kinase C and casein kinase substrate in neurons 3)
- CCS (copper chaperone for superoxide dismutase)
- ERCC2 (ERCC excision repair 2, TFIIH core complex helicase subunit)
- SHPK (sedoheptulokinase)
- PHLPP1 (PH domain and leucine rich repeat protein phosphatase 1)
- ZNF552 (zinc finger protein 552)
- CBY1 (chibby 1, beta catenin antagonist)
- SETD6 (SET domain containing 6, protein lysine methyltransferase)
- SERTAD3 (SERTA domain containing 3)
- ZNF32 (zinc finger protein 32)
- TTF2 (transcription termination factor 2)
- RHBDF1 (rhomboid 5 homolog 1)
- NALF1 (NALCN channel auxiliary factor 1)
- COG4 (component of oligomeric golgi complex 4)
- TMEM51 (transmembrane protein 51)
- PRRG1 (proline rich and Gla domain 1)
- PDSS2 (decaprenyl diphosphate synthase subunit 2)
- TM7SF3 (transmembrane 7 superfamily member 3)
- POLE (DNA polymerase epsilon, catalytic subunit)
- TRAIP (TRAF interacting protein)
- TEDC2 (tubulin epsilon and delta complex 2)
- STARD13 (StAR related lipid transfer domain containing 13)
- MPDU1 (mannose-P-dolichol utilization defect 1)
- DNM1 (dynamin 1)
- TRMU (tRNA mitochondrial 2-thiouridylase)
- TOPORS (TOP1 binding arginine/serine rich protein, E3 ubiquitin ligase)
- DDX31 (DEAD-box helicase 31)
- TTC33 (tetratricopeptide repeat domain 33)
- SMG1 (SMG1 nonsense mediated mRNA decay associated PI3K related kinase)
- MTG1 (mitochondrial ribosome associated GTPase 1)
- SNX15 (sorting nexin 15)
- WDR37 (WD repeat domain 37)
- MSANTD2 (Myb/SANT DNA binding domain containing 2)
- POLR3D (RNA polymerase III subunit D)
- RPUSD2 (RNA pseudouridine synthase domain containing 2)
- THAP10 (THAP domain containing 10)
- TMEM268 (transmembrane protein 268)
- GRWD1 (glutamate rich WD repeat containing 1)
- OPA3 (outer mitochondrial membrane lipid metabolism regulator OPA3)
- DLK2 (delta like non-canonical Notch ligand 2)
- BAK1 (BCL2 antagonist/killer 1)
- RFNG (RFNG O-fucosylpeptide 3-beta-N-acetylglucosaminyltransferase)
- MUL1 (mitochondrial E3 ubiquitin protein ligase 1)
- TIMM50 (translocase of inner mitochondrial membrane 50)
- RAB3A (RAB3A, member RAS oncogene family)
- TTC23 (tetratricopeptide repeat domain 23)
- DHX8 (DEAH-box helicase 8)
- SOX12 (SRY-box transcription factor 12)
- AKR1B1 (aldo-keto reductase family 1 member B)
- HSD17B14 (hydroxysteroid 17-beta dehydrogenase 14)
- RCBTB1 (RCC1 and BTB domain containing protein 1)
- GNB1L (G protein subunit beta 1 like)
- MRPL44 (mitochondrial ribosomal protein L44)
- ISL1 (ISL LIM homeobox 1)
- LZTS3 (leucine zipper tumor suppressor family member 3)
- USP5 (ubiquitin specific peptidase 5)
- CUL9 (cullin 9)
- RBM38 (RNA binding motif protein 38)
- IPPK (inositol-pentakisphosphate 2-kinase)
- RPP25 (ribonuclease P/MRP subunit p25)
- CHST11 (carbohydrate sulfotransferase 11)
- NDRG4 (NDRG family member 4)
- CPOX (coproporphyrinogen oxidase)
- PLD2 (phospholipase D2)
- MAPK3 (mitogen-activated protein kinase 3)
- ACTN4 (actinin alpha 4)
- PID1 (phosphotyrosine interaction domain containing 1)
- DPY19L2P2 (DPY19L2 pseudogene 2)
- EPHB6 (EPH receptor B6)
- DLEU2 (deleted in lymphocytic leukemia 2)

Set: ramipril-7144
